Organism: Homo sapiens
Source: Enrichr library LINCS L1000 Chem Pert
Set type: genes differentially expressed after treatment with a drug or compound
Resource: https://clue.io/

Up-regulated or higher (43):
AASS ABAT ABCA1 ADGRB2 ALDOB AMZ2 ANKRD12 AOX1 CAPRIN1 CD81 CDHR1 CEP76 CHAC1 CNOT3 CPD CSK CTF1 CXCR4 DICER1 DVL1 EP300 ERGIC3 ERLIN1 HSP90B1 HSPH1
IGHM IL27RA INVS JMJD7 LHX1 MLEC NR0B1 NR0B2 NR3C1 NREP PLCE1 POLD4 PRPF18 PTK2B SMC1A SYNGR3 TMEM258 TP53BP1

Down-regulated or lower (17):
AKR1C1, ARID5B, ASGR2, ASMT, BCAT1, CACNB1, CACNG4, CACNG5, CALM1, CCL18, CTNNA1, DPYD, FAM120A, GNAI3, GOLPH3, NR1H2, ZNF862

Set: CPC006 HA1E 6H-retinoic acid-40.0
